LJP005 MCF10A 24H-radicicol-1.11
Homo sapiens, Enrichr library LINCS L1000 Chem Pert

Set type: genes differentially expressed after treatment with a drug or compound
Resource: https://clue.io/

Up-regulated or higher (202):
COL2A1, DAG1, ALCAM, H2BC12, KLHL24, PDGFD, NFE2L1, DEFB1, CALCOCO1, CRIP1, ABHD4, ADGRG1, LTBP3, QPRT, SH3BGRL, IDS, PNRC1, DCN, AGR2, CCNG2, SELENOP, ERBB3, ATP8B1, H2AC6, MGP,
SYNM, TNS1, KIF2C, GSTM3, XIST, PBXIP1, HLA-DQA1, ST6GAL1, DST, SLC35E1, GABARAPL1, TXNIP, PLXND1, TUSC3, ERBB2, FBLN1, HLA-E, CBLB, DSP, FOXO4, IFITM1, MDFIC, SLC16A4, NR3C1, ABCC5,
SCGB1A1, AKR1C1, LITAF, COL21A1, GOLGB1, H1-2, TMT1A, PLAAT3, RPL31, GATA3, LXN, RETREG1, TRIM22, HEY1, ACSF2, PIK3C2B, AQP1, KRT15, PTN, TNFSF10, FBLN2, PDCD4, IFI27, LAMB2, TRIM29,
PERP, P4HTM, CDKN1A, COL1A2, CRYAB, AQP3, LOC100272216, SULT1A1, MATN2, TPD52L1, RPS27L, GLUL, TSC22D3, SQSTM1, S100A4, NRCAM, RASGRP1, CCPG1, MFAP5, HSPB8, NHERF1, FXYD3, C1orf54, UCP2, KRT8,
PLCB1, MAGED2, RCN1, SLC11A2, GSN, CA12, PTPN13, ZSCAN18, TCIM, TFPI, VWA5A, EFNA1, PRAF2, RASSF2, CLU, TSKU, FGG, KRT19, UBE2H, DLG5, ID4, EFEMP1, STOM, SULT1A2, MDK,
IGFBP3, APOD, ACKR3, IFI6, ADIRF, DNAJB2, SULF1, KRT13, LIMCH1, SAT1, ORAI3, PBX1, ARL6IP5, LMBRD1, LRRC1, PIK3IP1, TMEM59, AKR1C2, RARRES1, DBT, IGFBP6, TP63, SYNPO, CFD, LBH,
ATP9A, WIPF1, DDR1, SYNE2, ZNF91, AHNAK, OSBPL9, BAZ2B, VAV3, NBR1, FEZ1, EPHX1, FCGRT, ZSCAN31, WBP1L, PDLIM1, PINK1, BNIP3L, CDIPT, SLC67A1, IL2RB, PTGDS, HBP1, CYFIP2, WDTC1,
GSTZ1, FTH1, ALDH1A1, TUBA1A, NUPR1, GPX3, ST6GALNAC2, HPGD, PHF21A, ANK3, FXR1, PRSS23, EPHA3, PIK3R3, CD59, GPNMB, SELENBP1, PROM1, CYP4B1, GDPD5, YPEL5, CLEC3B, PSAP, AUTS2, HOXA5,
AKR1C3, DHRS3

Down-regulated or lower (154):
BOP1, SRSF7, HNRNPAB, TRIP13, DBF4, ETV1, CCN1, PPIF, RFC2, RPA2, TNC, CENPU, BDH1, PAICS, TSR1, SIGMAR1, SNAI2, PEA15, FCN1, SPRY2, POLR1G, PHLDA2, SERPINE2, PUM3, IFRD2,
EIF4EBP1, LSM6, MYC, EZH2, CXCL8, SH2B3, SEH1L, F3, MCM10, C1QBP, CDC6, CCNA2, RANBP1, ENC1, ABCE1, DTL, NCBP1, CDCA4, PARP2, RAD51, NAV3, FOSL1, DDAH1, UBE2S, PRKCA,
MCM6, CDC25A, UPP1, SRD5A1, IPO5, SERPINA1, BYSL, CD24, MAPKAPK3, SORD, CALD1, PNP, PHLDA1, GAL, TMEM158, GINS1, ZWINT, CDC20, CCND1, WDR43, INHBA, EGR1, EXOSC2, EGR3, LSM7,
FAM216A, RFC3, BCS1L, VRK1, PCSK1, LBR, MRTO4, SERPINB2, MYBL2, CDK4, NOP56, STMN1, RRM2, GART, COL6A1, CXCL1, UCHL5, EREG, GINS2, NOP2, DUSP6, PAK1IP1, PFDN2, MCM5, SRM,
PFAS, MCM3, SLC25A32, CSE1L, RXYLT1, DDX21, MAMLD1, HMGA2, CAD, TRAP1, TIMM13, LMNB2, PSMG1, NOLC1, LTF, ADRB2, MELK, EMG1, ELOVL6, G3BP1, STEAP1, SERPINE1, THBS1, WDR12, POLR3G,
CXCL3, FEN1, NOC3L, PUS7, TIPIN, UAP1, DUSP4, NME1, NOP16, NXT1, PLAUR, COTL1, GRPEL1, SPRY4, NPM3, RUVBL1, SDF2L1, MPHOSPH6, RRS1, CCNF, PPAT, PDSS1, HK2, MCM4, POP5,
ZFP36L1, DKC1, MAK16, DSCC1
